CPC006 SW620 6H-chr 2797-80.0
Homo sapiens, Enrichr library LINCS L1000 Chem Pert

Set type: genes differentially expressed after treatment with a drug or compound
Resource: https://clue.io/

Up-regulated or higher (128):
AASS, ACSBG1, ACTG1, ADAM11, ADAP2, ADCY2, ADD3, ADH5, AK2, AMDHD2, ANGPTL2, ANKRA2, AP1M2, AP1S1, AP2S1, APEH, AQP1, ARHGAP26, ARHGAP28, ARPC2, ASAP2, ASRGL1, ATP2B1, ATXN2L, BCL2L10,
BRCA2, C11orf71, C1QA, C1QB, C2CD5, C5, CA14, CACNG4, CACNG5, CAPZA2, CARMIL1, CCL25, CCR9, CD44, CDC40, CDH3, CDHR1, CEBPD, CENPI, CEP76, CLDN14, CLN5, CLN8, COL8A2, COQ8A,
CPD, CRIM1, CRTC3, CRY2, CSF3R, CTNNAL1, CYLD, DCAF10, DDIT4, DDX23, DNAH9, DNAI2, DNASE1L1, EI24, ELAC2, ENTREP3, EPOR, FAIM, FAM149B1, FBXL12, FERRY3, FGF5, GPC1, GPX2, GRID2,
GRIK1, GYS1, GZMA, HCFC2, HEBP1, HNF4G, HNRNPA3, HOMER2, HOXA1, HSD17B11, JAKMIP2, JPT2, LAP3, MAIP1, MAP3K7, MIR9-1HG, MNAT1, MVB12B, NALF1, NPRL2, PAIP1, PAX4, PCDH7, PLCE1, POU5F1P4,
PRG4, PSMA7, PTK2B, PWP1, RBPJ, REG1CP, RFC2, SASH3, SFN, SH3BP5, SLC19A4P, SLC27A3, SLC5A6, SMC1A, SNCA, STX1A, TCERG1, TLCD3A, TRIM13, UBE2C, UBQLN2, UNC93B1, UTP14A, VAPB, ZNF148,
ZNF780B, ZWILCH, ZWINT

Down-regulated or lower (87):
ABCC6, ADAMTS2, ADCK2, AGRN, AKR1C3, ALDH6A1, ALOX5, ANK2, ARL1, ASB1, ATP8B4, ATRN, BHMT2, BLOC1S1, C6orf62, CALU, CASQ2, CCL22, CD320, CD40, CD63, CENPA, CIB2, CLASP2, CLSTN1,
COPB2, CYP1A1, CYP2A7P1, DAXX, DCAF7, DCK, DLGAP1, DLK2, DNAJB1, DNPH1, DPF2, EED, ERBB2, ETF1, EYA2, FLJ11292, GALE, GALK2, GFI1B, GHRHR, GNRHR, GP9, GPAA1, GPLD1, GRK3,
HADHA, HLA-DRB6, HNRNPL, HROB, HSPH1, IDH1, IFT122, IGFBP1, IGHM, IL1R1, ITCH, ITGB4, JMJD6, KCNK7, KDSR, KPNA6, LAMA3, LMX1B, MCOLN1, MELK, NIBAN1, NOP14-AS1, NTRK2, PFKL, PIN1,
PRKACA, RETREG2, RPL39L, RUVBL1, SGF29, STAT5B, TEAD3, TIMM17B, TIMM22, TP53BP2, UBE2L6, ZNF586
